Gene list: CPC006 NCIH2073 6H-gmx-1778-0.08
Species: Homo sapiens
Database: Enrichr library LINCS L1000 Chem Pert
Set type: genes differentially expressed after treatment with a drug or compound
Resource: https://clue.io/

Up-regulated or higher (79):
- AIF1 (allograft inflammatory factor 1)
- ALDH6A1 (aldehyde dehydrogenase 6 family member A1)
- ALG8 (ALG8 alpha-1,3-glucosyltransferase)
- ALPG (alkaline phosphatase, germ cell)
- ANKRA2 (ankyrin repeat family A member 2)
- AP3S2 (adaptor related protein complex 3 subunit sigma 2)
- APMAP (adipocyte plasma membrane associated protein)
- ARAP2 (ArfGAP with RhoGAP domain, ankyrin repeat and PH domain 2)
- ARHGAP19 (Rho GTPase activating protein 19)
- ARHGAP22 (Rho GTPase activating protein 22)
- ARL6IP4 (ARF like GTPase 6 interacting protein 4)
- ATP2B2 (ATPase plasma membrane Ca2+ transporting 2)
- ATP2C1 (ATPase secretory pathway Ca2+ transporting 1)
- BID (BH3 interacting domain death agonist)
- BMP7 (bone morphogenetic protein 7)
- C6orf62 (chromosome 6 open reading frame 62)
- CBLL1 (Cbl proto-oncogene like 1)
- CCNC (cyclin C)
- CCZ1 (CCZ1 vacuolar protein trafficking and biogenesis associated)
- CDC14B (cell division cycle 14B)
- CDK18 (cyclin dependent kinase 18)
- CHD3 (chromodomain helicase DNA binding protein 3)
- CHML (CHM like Rab escort protein)
- CLDN18 (claudin 18)
- CPNE6 (copine 6)
- CRBN (cereblon)
- DDX17 (DEAD-box helicase 17)
- DENND4B (DENN domain containing 4B)
- DHRS9 (dehydrogenase/reductase 9)
- DLGAP2 (DLG associated protein 2)
- EDNRB (endothelin receptor type B)
- EHD3 (EH domain containing 3)
- ELK4 (ETS transcription factor ELK4)
- ERC2 (ELKS/RAB6-interacting/CAST family member 2)
- FPGS (folylpolyglutamate synthase)
- HSPA13 (heat shock protein family A (Hsp70) member 13)
- HSPA8 (heat shock protein family A (Hsp70) member 8)
- IL6ST (interleukin 6 cytokine family signal transducer)
- IREB2 (iron responsive element binding protein 2)
- IRF1 (interferon regulatory factor 1)
- ITCH (itchy E3 ubiquitin protein ligase)
- KCNJ3 (potassium inwardly rectifying channel subfamily J member 3)
- KCNK7 (potassium two pore domain channel subfamily K member 7)
- KPNA6 (karyopherin subunit alpha 6)
- KRT84 (keratin 84)
- LAX1 (lymphocyte transmembrane adaptor 1)
- LHCGR (luteinizing hormone/choriogonadotropin receptor)
- LOC100508797
- MSRA (methionine sulfoxide reductase A)
- NQO2 (N-ribosyldihydronicotinamide:quinone dehydrogenase 2)
- NUP214 (nucleoporin 214)
- OPLAH (5-oxoprolinase, ATP-hydrolysing)
- PDIA5 (protein disulfide isomerase family A member 5)
- PLSCR2 (phospholipid scramblase 2)
- PLXDC1 (plexin domain containing 1)
- PLXNA1 (plexin A1)
- PPM1B (protein phosphatase, Mg2+/Mn2+ dependent 1B)
- PPP1R14B (protein phosphatase 1 regulatory inhibitor subunit 14B)
- PRDM2 (PR/SET domain 2)
- QKI (QKI, KH domain containing RNA binding)
- RBPMS (RNA binding protein, mRNA processing factor)
- RFPL2 (ret finger protein like 2)
- RFX1 (regulatory factor X1)
- RPL18 (ribosomal protein L18)
- RPL31 (ribosomal protein L31)
- SASH3 (SAM and SH3 domain containing 3)
- SIKE1 (suppressor of IKBKE 1)
- SLC1A4 (solute carrier family 1 member 4)
- SLC22A1 (solute carrier family 22 member 1)
- SLC29A1 (solute carrier family 29 member 1 (Augustine blood group))
- SLC30A10 (solute carrier family 30 member 10)
- SLC38A7 (solute carrier family 38 member 7)
- SLC3A2 (solute carrier family 3 member 2)
- SOD2 (superoxide dismutase 2)
- SPINK2 (serine peptidase inhibitor Kazal type 2)
- SPPL2B (signal peptide peptidase like 2B)
- SRC (SRC proto-oncogene, non-receptor tyrosine kinase)
- SSTR3 (somatostatin receptor 3)
- TMEM230 (transmembrane protein 230)

Down-regulated or lower (85):
APOE NAV2 GALNT8 GFPT1 DKFZP434A062 IL17RC CEP68 UGGT1 TCP10L BCAR3 PTPN12 KDM4A PVR L1CAM ABHD2 PMP22 RAD9A TOX4 TBC1D1 DLEC1 ATP5MG IL22RA1 HBB GAPDH RB1
DYNLT3 ADAR NR2E3 CNOT6 TCF12 CLCNKB ZKSCAN4 FUBP1 ASCC3 BMP3 LOX CD44 FAM234B RAB27A CLU GYS1 PGRMC1 ASIC2 ADGRE5 IL13RA1 DTX2 AFF1 PAN2 MIA2 AQP9
RRAGA HLA-F-AS1 PDIA6 FGFR2 DYRK2 CORO1A ITGA5 CSGALNACT2 CRIPT IGHM ZMIZ1 BEX4 IL16 IGFBP1 TLCD3A HUS1 ERG EAF2 TAPBPL KTN1 IGFBP2 NPBWR2 APEH NRP1 PCLAF
KLC2 ACOT7 RAC2 PTPRC ARHGAP33 UBE2J1 EPS8 ENSA KAZN CAPRIN1
